Gene set: LJP006 HME1 3H-BMS-387032-3.33
Species: Homo sapiens
Database: Enrichr library LINCS L1000 Chem Pert
Set type: genes differentially expressed after treatment with a drug or compound
Resource: https://clue.io/

Up-regulated or higher (43):
- COMT (catechol-O-methyltransferase)
- SERPING1 (serpin family G member 1)
- EFHD1 (EF-hand domain family member D1)
- GPM6A (glycoprotein M6A)
- NMU (neuromedin U)
- MAGEA12 (MAGE family member A12)
- MAGEA6 (MAGE family member A6)
- ATP6AP1 (ATPase H+ transporting accessory protein 1)
- RBP1 (retinol binding protein 1)
- UGT2B28 (UDP glucuronosyltransferase family 2 member B28)
- ENOSF1 (enolase superfamily member 1)
- OXTR (oxytocin receptor)
- MYO5C (myosin VC)
- SNX10 (sorting nexin 10)
- PERP (p53 apoptosis effector related to PMP22)
- ZNF91 (zinc finger protein 91)
- CXCR4 (C-X-C motif chemokine receptor 4)
- TSPAN13 (tetraspanin 13)
- NLRP2 (NLR family pyrin domain containing 2)
- CFH (complement factor H)
- ADA2 (adenosine deaminase 2)
- CLU (clusterin)
- COL3A1 (collagen type III alpha 1 chain)
- SLCO1B3 (solute carrier organic anion transporter family member 1B3)
- CLEC11A (C-type lectin domain containing 11A)
- CFB (complement factor B)
- QPRT (quinolinate phosphoribosyltransferase)
- ADH1B (alcohol dehydrogenase 1B (class I), beta polypeptide)
- GPRC5B (G protein-coupled receptor class C group 5 member B)
- PLAGL1 (PLAG1 like zinc finger 1)
- AEBP1 (AE binding protein 1)
- EID1 (EP300 interacting inhibitor of differentiation 1)
- PCOLCE (procollagen C-endopeptidase enhancer)
- BCAP31 (B cell receptor associated protein 31)
- IDO1 (indoleamine 2,3-dioxygenase 1)
- CEACAM6 (CEA cell adhesion molecule 6)
- SYT1 (synaptotagmin 1)
- MAGEA3 (MAGE family member A3)
- SERPINE2 (serpin family E member 2)
- PRPS2 (phosphoribosyl pyrophosphate synthetase 2)
- TMEM47 (transmembrane protein 47)
- PSPH (phosphoserine phosphatase)
- NEBL (nebulette)

Down-regulated or lower (130):
ABL1 ADM ADO ADRB2 AHR AKAP12 ATF3 AURKA BASP1 BIRC3 BMP2 BTG1 CBLB CCL20 CCNB1 CD24 CDC25A CDC42EP3 CDC42EP4 CEBPB CEBPD CEBPG CHD7 CHST2 CRY1
CXCL2 CXCL3 CXCL8 DDIT4 DEPP1 DLC1 DNAJB1 DUSP4 DUSP5 DUSP6 DUSP7 EHD1 EIF5 ELL2 EMP1 ETS2 FASTKD5 FEM1B FEM1C FN1 FOSL1 FOXO1 FZD7 GADD45A GADD45B
GDF15 GEM GPATCH8 GSPT2 HAS2 HBEGF HES1 HEXIM1 HMGA2 HMOX1 HOXA5 ICAM1 IER2 IER3 IER5 JAG1 JMJD6 JUN JUNB KLF10 KRT14 LDHB LDLR LMNA MAFB
MAFF MARCKS MAT2A MCL1 MIR22HG MYC NAMPT NFIL3 NFKBIA NR4A3 NRIP1 NTRK2 NXT1 PDE4D PDGFA PELO PER2 PFKFB3 PHLDA1 PHLDA2 PLAGL2 PLAT PNMA1 PRUNE2 PTGER4
PTX3 RELB RGS2 RHOB RRAS2 S100A6 SAMSN1 SDC4 SERPINB2 SERTAD2 SLC5A3 SMAD3 SMAD7 SPRED2 SPRY2 SRC TEX10 THBS1 TIPARP TLR4 TNFAIP3 TNPO1 TSC22D2 UPP1 VCL
WEE1 ZC3H12A ZFP36 ZFP36L1 ZFP36L2
